Organism: Homo sapiens
Source: Enrichr library Proteomics Drug Atlas 2023
Set type: proteins whose abundance changes after treatment with a compound
Resource: https://www.nature.com/articles/s41587-022-01539-0

Up-regulated or higher (147):
- F10 (coagulation factor X)
- IFNGR1 (interferon gamma receptor 1)
- LRRC8B (leucine rich repeat containing 8 VRAC subunit B)
- SEMA7A (semaphorin 7A (JohnMiltonHagen blood group))
- EMP3 (epithelial membrane protein 3 (MAM blood group))
- MCPH1 (microcephalin 1)
- DMGDH (dimethylglycine dehydrogenase)
- F3 (coagulation factor III, tissue factor)
- ITM2B (integral membrane protein 2B)
- ETS2 (ETS proto-oncogene 2, transcription factor)
- SERPINE1 (serpin family E member 1)
- TAGLN (transgelin)
- CPA4 (carboxypeptidase A4)
- ASPM (assembly factor for spindle microtubules)
- TACSTD2 (tumor associated calcium signal transducer 2)
- RBAK (RB associated KRAB zinc finger)
- IFRD1 (interferon related developmental regulator 1)
- KIF11 (kinesin family member 11)
- CDT1 (chromatin licensing and DNA replication factor 1)
- SGO2 (shugoshin 2)
- MAGEA12 (MAGE family member A12)
- SPRTN (SprT-like N-terminal domain)
- ARHGAP19 (Rho GTPase activating protein 19)
- DKK1 (dickkopf Wnt signaling pathway inhibitor 1)
- EIF3C (eukaryotic translation initiation factor 3 subunit C)
- TROAP (trophinin associated protein)
- ZNF445 (zinc finger protein 445)
- TDG (thymine DNA glycosylase)
- NPDC1 (neural proliferation, differentiation and control 1)
- TKFC (triokinase and FMN cyclase)
- MORF4L2 (mortality factor 4 like 2)
- RAP1B (RAP1B, member of RAS oncogene family)
- LEPROTL1 (leptin receptor overlapping transcript like 1)
- AEN (apoptosis enhancing nuclease)
- SERPING1 (serpin family G member 1)
- PLK1 (polo like kinase 1)
- KPNA2 (karyopherin subunit alpha 2)
- KIF2C (kinesin family member 2C)
- MTFMT (mitochondrial methionyl-tRNA formyltransferase)
- TP53 (tumor protein p53)
- FOSB (FosB proto-oncogene, AP-1 transcription factor subunit)
- ANLN (anillin, actin binding protein)
- LSM5 (LSM5 homolog, U6 small nuclear RNA and mRNA degradation associated)
- FOSL1 (FOS like 1, AP-1 transcription factor subunit)
- ZBTB38 (zinc finger and BTB domain containing 38)
- CELSR3 (cadherin EGF LAG seven-pass G-type receptor 3)
- CENPE (centromere protein E)
- PDGFA (platelet derived growth factor subunit A)
- TIMP1 (TIMP metallopeptidase inhibitor 1)
- IGFBP6 (insulin like growth factor binding protein 6)
- DPYSL2 (dihydropyrimidinase like 2)
- ABCC9 (ATP binding cassette subfamily C member 9)
- AURKA (aurora kinase A)
- SPINT2 (serine peptidase inhibitor, Kunitz type 2)
- LAMC2 (laminin subunit gamma 2)
- TNFRSF10B (TNF receptor superfamily member 10b)
- KMT5A (lysine methyltransferase 5A)
- RHOB (ras homolog family member B)
- TIMP3 (TIMP metallopeptidase inhibitor 3)
- TIMP2 (TIMP metallopeptidase inhibitor 2)
- CBLL1 (Cbl proto-oncogene like 1)
- QSOX1 (quiescin sulfhydryl oxidase 1)
- F2 (coagulation factor II, thrombin)
- FSTL1 (follistatin like 1)
- COL1A1 (collagen type I alpha 1 chain)
- SHCBP1 (SHC binding and spindle associated 1)
- CCN2 (cellular communication network factor 2)
- TK1 (thymidine kinase 1)
- LAPTM4A (lysosomal protein transmembrane 4 alpha)
- RACGAP1 (Rac GTPase activating protein 1)
- FN1 (fibronectin 1)
- MRPL16 (mitochondrial ribosomal protein L16)
- HJURP (Holliday junction recognition protein)
- KIF23 (kinesin family member 23)
- ACTB (actin beta)
- NOCT (nocturnin)
- SMTN (smoothelin)
- AURKB (aurora kinase B)
- LRRK2 (leucine rich repeat kinase 2)
- CCN1 (cellular communication network factor 1)
- PTTG1IP (PTTG1 interacting protein)
- INCENP (inner centromere protein)
- PSAP (prosaposin)
- CILP2 (cartilage intermediate layer protein 2)
- GINM1 (glycosylated integral membrane protein 1)
- IGFBP2 (insulin like growth factor binding protein 2)
- ADPRHL1 (ADP-ribosylhydrolase like 1)
- ALDH8A1 (aldehyde dehydrogenase 8 family member A1)
- FSIP2 (fibrous sheath interacting protein 2)
- PIMREG (PICALM interacting mitotic regulator)
- POTEE (POTE ankyrin domain family member E)
- SEMA3C (semaphorin 3C)
- TMOD2 (tropomodulin 2)
- F5 (coagulation factor V)
- KIF18A (kinesin family member 18A)
- KLC3 (kinesin light chain 3)
- NUDT14 (nudix hydrolase 14)
- UQCRB (ubiquinol-cytochrome c reductase binding protein)
- RASSF5 (Ras association domain family member 5)
- VTN (vitronectin)
- CCDC158 (coiled-coil domain containing 158)
- KNL1 (kinetochore scaffold 1)
- GTSE1 (G2 and S-phase expressed 1)
- TNFRSF12A (TNF receptor superfamily member 12A)
- UBE2S (ubiquitin conjugating enzyme E2 S)
- ALDOB (aldolase, fructose-bisphosphate B)
- SEMA3B (semaphorin 3B)
- GPD1 (glycerol-3-phosphate dehydrogenase 1)
- KIF20A (kinesin family member 20A)
- JUN (Jun proto-oncogene, AP-1 transcription factor subunit)
- CCNB1 (cyclin B1)
- CLU (clusterin)
- ZNF776 (zinc finger protein 776)
- PRC1 (protein regulator of cytokinesis 1)
- SERPINE2 (serpin family E member 2)
- PLEKHG1 (pleckstrin homology and RhoGEF domain containing G1)
- CDCA8 (cell division cycle associated 8)
- HBA1 (hemoglobin subunit alpha 1)
- FGFBP1 (fibroblast growth factor binding protein 1)
- NDFIP1 (Nedd4 family interacting protein 1)
- DLGAP5 (DLG associated protein 5)
- POLR2M (RNA polymerase II subunit M)
- CDKN1A (cyclin dependent kinase inhibitor 1A)
- RAB36 (RAB36, member RAS oncogene family)
- GSE1 (Gse1 coiled-coil protein)
- APOE (apolipoprotein E)
- OTC (ornithine transcarbamylase)
- COL14A1 (collagen type XIV alpha 1 chain)
- P2RX4 (purinergic receptor P2X 4)
- RETREG1 (reticulophagy regulator 1)
- KIFC1 (kinesin family member C1)
- BRF2 (BRF2 general transcription factor IIIB subunit)
- SGO1 (shugoshin 1)
- SHQ1 (SHQ1, H/ACA ribonucleoprotein assembly factor)
- HSPA8 (heat shock protein family A (Hsp70) member 8)
- BIRC5 (baculoviral IAP repeat containing 5)
- RNF149 (ring finger protein 149)
- TPX2 (TPX2 microtubule nucleation factor)
- ALDH1L1 (aldehyde dehydrogenase 1 family member L1)
- F13A1 (coagulation factor XIII A chain)
- GALNT14 (polypeptide N-acetylgalactosaminyltransferase 14)
- CENPF (centromere protein F)
- GAS2L3 (growth arrest specific 2 like 3)
- TNFRSF10D (TNF receptor superfamily member 10d)
- CST6 (cystatin E/M)
- GSTA1 (glutathione S-transferase alpha 1)
- FHIT (fragile histidine triad diadenosine triphosphatase)

Down-regulated or lower (144):
- TENT2 (terminal nucleotidyltransferase 2)
- RGPD8 (RANBP2 like and GRIP domain containing 8)
- CHST12 (carbohydrate sulfotransferase 12)
- MARCHF6 (membrane associated ring-CH-type finger 6)
- PIAS4 (protein inhibitor of activated STAT 4)
- MID1IP1 (MID1 interacting protein 1)
- PCLO (piccolo presynaptic cytomatrix protein)
- MEX3C (mex-3 RNA binding family member C)
- ZFHX4 (zinc finger homeobox 4)
- SOX4 (SRY-box transcription factor 4)
- GLRX5 (glutaredoxin 5)
- ANKMY2 (ankyrin repeat and MYND domain containing 2)
- SLC35B1 (solute carrier family 35 member B1)
- MGRN1 (mahogunin ring finger 1)
- ARID5B (AT-rich interaction domain 5B)
- COL6A2 (collagen type VI alpha 2 chain)
- SLC16A6 (solute carrier family 16 member 6)
- HOXB7 (homeobox B7)
- CCNA2 (cyclin A2)
- GLE1 (GLE1 RNA export mediator)
- PPL (periplakin)
- YAP1 (Yes1 associated transcriptional regulator)
- DDX52 (DExD-box helicase 52)
- CRAMP1 (cramped chromatin regulator 1)
- USP37 (ubiquitin specific peptidase 37)
- NUP35 (nucleoporin 35)
- LZTS2 (leucine zipper tumor suppressor 2)
- S100PBP (S100P binding protein)
- ESCO2 (establishment of sister chromatid cohesion N-acetyltransferase 2)
- E2F7 (E2F transcription factor 7)
- FAM20C (FAM20C golgi associated secretory pathway kinase)
- ZNF395 (zinc finger protein 395)
- ISG20L2 (interferon stimulated exonuclease gene 20 like 2)
- SEMA4C (semaphorin 4C)
- TCEANC2 (transcription elongation factor A N-terminal and central domain containing 2)
- TAF10 (TATA-box binding protein associated factor 10)
- ZNF337 (zinc finger protein 337)
- LPIN1 (lipin 1)
- NEO1 (neogenin 1)
- ASAP3 (ArfGAP with SH3 domain, ankyrin repeat and PH domain 3)
- TRMT112 (tRNA methyltransferase activator subunit 11-2)
- BMS1 (BMS1 ribosome biogenesis factor)
- UBE2B (ubiquitin conjugating enzyme E2 B)
- RUSC2 (RUN and SH3 domain containing 2)
- RFFL (ring finger and FYVE like domain containing E3 ubiquitin protein ligase)
- HOXA10 (homeobox A10)
- SNX8 (sorting nexin 8)
- PDLIM2 (PDZ and LIM domain 2)
- CDC25B (cell division cycle 25B)
- CGRRF1 (cell growth regulator with ring finger domain 1)
- XTBD1 (XRN2 binding domain containing 1)
- MAZ (MYC associated zinc finger protein)
- RIPOR1 (RHO family interacting cell polarization regulator 1)
- ATF6B (activating transcription factor 6 beta)
- H1-4 (H1.4 linker histone, cluster member)
- MCEE (methylmalonyl-CoA epimerase)
- TNS2 (tensin 2)
- COX6B1 (cytochrome c oxidase subunit 6B1)
- UTP11 (UTP11 small subunit processome component)
- CCDC71 (coiled-coil domain containing 71)
- DDX24 (DEAD-box helicase 24)
- NIFK (nucleolar protein interacting with the FHA domain of MKI67)
- WEE1 (WEE1 G2 checkpoint kinase)
- PTPN18 (protein tyrosine phosphatase non-receptor type 18)
- PTK7 (protein tyrosine kinase 7 (inactive))
- REST (RE1 silencing transcription factor)
- SENP1 (SUMO specific peptidase 1)
- TCHP (trichoplein keratin filament binding)
- ODF2 (outer dense fiber of sperm tails 2)
- SCARA3 (scavenger receptor class A member 3)
- AKNA (AT-hook transcription factor)
- ING2 (inhibitor of growth family member 2)
- TCOF1 (treacle ribosome biogenesis factor 1)
- VCF1 (VCP nuclear cofactor family member 1)
- POLR2I (RNA polymerase II subunit I)
- ONECUT3 (one cut homeobox 3)
- ZIC2 (Zic family zinc finger 2)
- FYTTD1 (forty-two-three domain containing 1)
- RGN (regucalcin)
- WDR46 (WD repeat domain 46)
- TOX2 (TOX high mobility group box family member 2)
- LRR1 (leucine rich repeat protein 1)
- PRR36 (proline rich 36)
- NOVA2 (NOVA alternative splicing regulator 2)
- GBF1 (golgi brefeldin A resistant guanine nucleotide exchange factor 1)
- ATAD2 (ATPase family AAA domain containing 2)
- CCNE2 (cyclin E2)
- E2F8 (E2F transcription factor 8)
- TSLIG1 (tRNA splicing ligase complex subunit 1)
- CEP78 (centrosomal protein 78)
- RGPD5 (RANBP2 like and GRIP domain containing 5)
- MET (MET proto-oncogene, receptor tyrosine kinase)
- MCL1 (MCL1 apoptosis regulator, BCL2 family member)
- ZNF771 (zinc finger protein 771)
- DUSP6 (dual specificity phosphatase 6)
- FBXO5 (F-box protein 5)
- LIX1L (limb and CNS expressed 1 like)
- FAM199X (family with sequence similarity 199, X-linked)
- GLRX (glutaredoxin)
- RRP36 (ribosomal RNA processing 36)
- HELB (DNA helicase B)
- DDX10 (DEAD-box helicase 10)
- ODC1 (ornithine decarboxylase 1)
- RBM23 (RNA binding motif protein 23)
- CXXC5 (CXXC finger protein 5)
- LIMCH1 (LIM and calponin homology domains 1)
- CHD6 (chromodomain helicase DNA binding protein 6)
- PTPRU (protein tyrosine phosphatase receptor type U)
- R3HDM4 (R3H domain containing 4)
- MNT (MAX network transcriptional repressor)
- CLSPN (claspin)
- RRM2 (ribonucleotide reductase regulatory subunit M2)
- TCTN3 (tectonic family member 3)
- MTUS1 (microtubule associated scaffold protein 1)
- SUN2 (Sad1 and UNC84 domain containing 2)
- RHOBTB3 (Rho related BTB domain containing 3)
- SREBF1 (sterol regulatory element binding transcription factor 1)
- ZNF770 (zinc finger protein 770)
- KLHL23 (kelch like family member 23)
- CKAP2L (cytoskeleton associated protein 2L)
- EHBP1 (EH domain binding protein 1)
- SP110 (SP110 nuclear body protein)
- FNIP1 (folliculin interacting protein 1)
- TPGS2 (tubulin polyglutamylase complex subunit 2)
- ZNF768 (zinc finger protein 768)
- UHMK1 (U2AF homology motif kinase 1)
- PLAUR (plasminogen activator, urokinase receptor)
- RRAS (RAS related)
- MAST3 (microtubule associated serine/threonine kinase 3)
- ZDHHC5 (zDHHC palmitoyltransferase 5)
- EXO1 (exonuclease 1)
- SDC1 (syndecan 1)
- TACC1 (transforming acidic coiled-coil containing protein 1)
- ZIC5 (Zic family zinc finger 5)
- PDCD11 (programmed cell death 11)
- CRIPT (CXXC repeat containing interactor of PDZ3 domain)
- KLF13 (KLF transcription factor 13)
- GTF2IRD1 (GTF2I repeat domain containing 1)
- TRNP1 (TMF1 regulated nuclear protein 1)
- TBC1D31 (TBC1 domain family member 31)
- MXRA7 (matrix remodeling associated 7)
- RUFY3 (RUN and FYVE domain containing 3)
- ZNF664 (zinc finger protein 664)
- SENP2 (SUMO specific peptidase 2)

Set: SB 225002
